# BB-64-EE60_0.01uM

Organism: Homo sapiens
Source: Harmonizome dataset NIBR DRUG-seq U2OS MoA Box Gene Expression Profiles
Set type: drug perturbation
Association: gene-drug perturbation associations by differential expression of gene following drug perturbation
Measurement: gene expression by RNA-seq

Dose=0.01uM, US10112926, Example 7, Phosphatidylinositol 3-Kinase gamma (PI3Kgamma) Inhibitors targeting PIK3CG (Novartis, 118470204)

Increased expression (2):
COX6A1, MYL2

Decreased expression (10):
LINC02762, DUSP12, RHOC, UBAP2, UBA1, SLC9D1, TK1, SND1, TRAPPC9, NOL9

Link: https://pubchem.ncbi.nlm.nih.gov/compound/118470204
